Set: carboplatin (24 h) 10339178 human GSE13525 sample 3030
Species: Homo sapiens
Database: Enrichr library Drug Perturbations from GEO
Study: GSE13525
Set type: genes differentially expressed after treatment with a drug or compound
Resource: http://www.ncbi.nlm.nih.gov/geo/

Up-regulated or higher (317):
GRM3, ADPRM, ARMC5, RELB, MAFF, USP37, TRIB3, CTH, ATF3, MSC, LOC100506553, RRM1, GNAO1-AS1, ZNF367, BLM, ZNF571, CDR2L, PDRG1, STC2, POLD1, FOSL1, ZNF280C, IRF1, DUSP1, SLC29A1,
SIAH2, ZNF266, ZNF184, ASNSD1, SPINK1, SLC16A1-AS1, LOC91450, LOC100506497, ZBTB11, SGK1, NUP155, ITPKA, AIRIM, STEAP1B, FAM13B, LOC100287081, CHAF1B, GADD45A, ZNF23, CCDC159, CXCL8, RAD54L, TXNL4B, PARP16, PSAT1,
SESN2, HBEGF, ZNF200, CCDC27, TLR3, MASTL, HAUS8, IL6, DEGS2, CHAC1, CENPQ, C4orf46, FAM53A, KCNA5, TIPARP, BIRC2, MAK16, AARS1, RNF146, SHPK, ZNF696, LOC401317, POLE2, CDC6, GPT2,
PCGF6, INHBA, OSGIN1, SNHG17, MCM10, MYBL1, AMMECR1L, CABP5, MT-CO1, DUSP12, UPF2, CCT6A3P, TMEM52, NFIL3, C5orf34, TAC4, CYP46A1, TXNIP, CDCA5, PMAIP1, MTHFD2, AEN, PSMC3IP, SLFN5, RAD51AP1,
LOC100506418, LOC100505976, PPIL4, ATAD2, EZH2, PRMT9, IFIT2, RAD54B, VEGFA, POLR3F, RHEBL1, DDIT3, ICMT-DT, UHRF1, SKA1, RPAP3, TMEM167B, IFIT3, IFRD1, PRIM1, PKMYT1, DPF2, ZNF45, GINS3, FOXJ1,
ZBTB21, RND3, CDC25A, PDP1, STIL, RAB9A, FANCI, ZNF136, P2RY11, POLE3, CKAP2L, CXCL3, FLJ45482, ZNF484, RBBP8, JUN, NUPR1, ARIH2OS, PYY2, LOC100507630, GEM, THAP10, LOC100506813, PTX3, TRAIP,
ZFAND2A, DONSON, EXO1, PPIF, PINX1, SNAI2, TMEM268, SPATA25, KLF6, UAP1L1, MCM2, NEMP1, CEBPG, FOXO3B, TIFA, FAM24B, SKA3, PCDHB11, IER3, TUFT1, FOSL2, SAT1, LIF, SPNS3, OSER1,
NUAK2, KLF10, LINC00939, FAR2P2, CDC7, SLC25A25, IGHG2, ZWINT, ZNF436, RMI1, POLRMTP1, TOPBP1, CTSV, ZNF530, E2F8, POC5, SMAGP, GRPEL2, DTL, FANCB, NFKBIE, ERFE, JAG1, GADD45B, TOE1,
NFXL1, CCNE2, EDN1, FAM241B, MEPCE, PCK2, TWNK, CPA5, CXCL2, SERTAD1, MND1, PHLDA1, ORC1, HAUS3, NEIL3, PRELID3A, ANKRD1, AUNIP, REG3G, PIGA, RNF41, TNFAIP3, PPP1R15A, SNHG12, THAP9-AS1,
FAAP24, RAD51, RPA2, ZNF34, DSN1, MYC, LOC284009, GDF15, ARL13B, ZNF684, PCDHB12, RLIG1, IQCC, RPL22L1, CDC45, TRIM68, CDKN2AIP, FIGNL1, PALB2, KLHL21, ORC6, EXOC8, UBR7, FBXO5, EPB41L4A-AS1,
KLF4, VAMP8, LOC100287401, RCAN1, HRES1, ZNF700, LOC389765, DDIAS, FAM111A, SPHK1, PISD, BRF2, VRTN, BRCA2, SNHG8, NGF, HSPA14, HOXA6, ZNF426, GEN1, SERTAD2, CAMTA2, IRF7, PHGDH, PKD1P1,
PPCDC, MTFR2, RMI2, CYP2W1, NAXD, H2BC15, ZNF227, R3HCC1L, RFWD3, LY6D, ENTPD3-AS1, DBNDD2, TUBE1, C19orf48P, DRC10, TAF1A, ZNF649, TEX30, INHBE, SNHG15, PDCD1, FAS, SNHG1, ZSCAN21, CCNB1IP1,
JUNB, DMRTA1, THUMPD2, RASSF1, ZFP36L2, RFC3, CDT1, ZNF786, ZC3H8, LIAS, ZNF697, BRCA1, PRAG1, FAM53C, AVPI1, PIRT, RRM2

Down-regulated or lower (283):
AADACP1 ACTRT2 ALDH1L1-AS2 ALG14 ANKRD37 ANXA3 AQP11 ARB2A ARHGAP11A ARL15 ASAP1-IT1 ASB3 ASPM ATG10 ATP13A4-AS1 ATP5MC2P1 ATP6V0E1 AURKA BCAS3 BCKDHB BLOC1S4 BMP4 BTBD8 C2orf76 C5orf46
C6 CALHM4 CAND1.11 CAP2 CARD16 CCBE1 CCDC102B CCDC190 CCDC80 CCN5 CCNA1 CCNB1 CDCA3 CDH13 CENPE CFTR CHCHD6 CHMP2A CLEC2B COL6A6 COLEC12 COX7B2 CPA3 CPNE5 CRIM1
CRYBB3 CSN3 CT45A3 CTHRC1 CTSK CTSO CTTNBP2 DANCR DCLK1 DEPDC1B DLGAP5 DMXL1 DNAJB6 DPH6 DPM3 EFNA5 EID2B EID3 EIF3J-DT ELOVL6 EMC9 EOGT EPR1 ERN1 EXT1
FAM228B FAM27D1 FAM85A FAT4 FDCSP FGF7 FHOD3 FIG4 FMO3 FRMPD4 FZD2 G2E3 GBE1 GIMAP4 GMDS GOLGA6L5P GPC6 GPR19 GUK1 H1-2 H2AC11 H2AC6 H2BC5 H2BC9 H3C10
H4C4 HCG4 HMCN1 HSD17B6 HYPK IGFBP3 IK ILF3-DT IMMP2L INSIG1 JAZF1 KBTBD3 KBTBD7 KIF14 KIF20A KLHL4 KNSTRN KRT71 LINC00115 LINC00842 LINC00942 LINC01085 LINC01094 LINC01139 LNP1
LOC100127886 LOC100130456 LOC100130987 LOC100132891 LOC100134445 LOC100287628 LOC100287896 LOC100288985 LOC100505497 LOC100505498 LOC100506082 LOC100506395 LOC100506728 LOC100506819 LOC100506828 LOC100506941 LOC100506966 LOC100507273 LOC100507328 LOC100507376 LOC100507448 LOC100507625 LOC100507652 LOC100509558 LOC100509621
LOC100509635 LOC100509961 LOC100510175 LOC100510356 LOC100510649 LOC100996255 LOC101928988 LOC101929116 LOC283357 LOC283435 LOC284912 LOC339568 LOC613266 LOC728705 LOC728730 LOC728903 LOC729970 LRCH2 LRP2BP MAGEB2 MAGI2 MALAT1 MARCHF2 MBNL1-AS1 MED11
MIR21 MIR210HG MIR22HG MROH2A MT-ND6 MYL12B NALF1 NANOS1 NBEA NEAT1 NIPSNAP2 NPTN-IT1 NR2F1 NR2F2 NRXN3 OLFML1 OPN3 OR10A4 OTUD6B-AS1 OXTR PATE2 PCAT18 PCAT6 PDZK1 PET100
PGBD4 PIBF1 PKD1L1-AS1 PKIB PLCB4 PLK1 PSD3 PSPH PSRC1 PTPRG PTTG1 PTTG3P PURPL RABGAP1L RBIS RBMS3 RGS2 RNASE4 ROBO1 ROR1 RPL27A RPLP2 S100A10 S100A2 SAMD12
SCARNA15 SCFD2 SCGB1D2 SCN9A SDF2L1 SELENOP SELP SEMA5A SETBP1 SGMS1 SGO2 SLC39A11 SLIT2 SMYD3 SNHG19 SNHG3 SNORD104 SPA17 SPAG4 SPANXA1 SPHAR SPTLC3 STAU2-AS1 STC1 SUGCT
SYT1 TAPT1-AS1 TBC1D8 TENM2 TIPE1 TM4SF18 TM6SF1 TMEFF2 TMEM117 TMEM158 TMEM185A TMEM45A TNFSF10 TRAV12-2 TRIM52-AS1 TRIM78P TSGA13 TSPAN31 TSPAN8 TTC7B TYRP1 UGT1A4 UGT1A7 VMP1 WWP1
XXYLT1 ZBED5-AS1 ZC2HC1B ZFHX4-AS1 ZNF436-AS1 ZNF573 ZNF674-AS1 ZNF804A
